Organism: Homo sapiens
Source: DSigDB
Evidence: expression signature from Connectivity Map microarrays

Up in PC3 cells (1):
APP

Compound: mefexamide
